Organism: Homo sapiens
Source: Enrichr library LINCS L1000 Chem Pert
Set type: genes differentially expressed after treatment with a drug or compound
Resource: https://clue.io/

Up-regulated or higher (45):
- ACKR4 (atypical chemokine receptor 4)
- ADSL (adenylosuccinate lyase)
- AGER (advanced glycosylation end-product specific receptor)
- ALMS1 (ALMS1 centrosome and basal body associated protein)
- AP3B1 (adaptor related protein complex 3 subunit beta 1)
- APMAP (adipocyte plasma membrane associated protein)
- APOC4 (apolipoprotein C4)
- ARHGAP19 (Rho GTPase activating protein 19)
- ARHGAP22 (Rho GTPase activating protein 22)
- ATP6V1A (ATPase H+ transporting V1 subunit A)
- BIRC5 (baculoviral IAP repeat containing 5)
- CA5BP1 (carbonic anhydrase 5B pseudogene 1)
- CAMK2B (calcium/calmodulin dependent protein kinase II beta)
- CAPN10 (calpain 10)
- CCDC85B (coiled-coil domain containing 85B)
- CCNA2 (cyclin A2)
- CDC14B (cell division cycle 14B)
- CDO1 (cysteine dioxygenase type 1)
- DPT (dermatopontin)
- DRD1 (dopamine receptor D1)
- ERG (ETS transcription factor ERG)
- FGA (fibrinogen alpha chain)
- GJB3 (gap junction protein beta 3)
- GLO1 (glyoxalase I)
- HLA-DRA (major histocompatibility complex, class II, DR alpha)
- ICA1 (islet cell autoantigen 1)
- IER3IP1 (immediate early response 3 interacting protein 1)
- IL22RA1 (interleukin 22 receptor subunit alpha 1)
- IL6ST (interleukin 6 cytokine family signal transducer)
- ITGA8 (integrin subunit alpha 8)
- KAT8 (lysine acetyltransferase 8)
- KBTBD11 (kelch repeat and BTB domain containing 11)
- KLF3-AS1 (KLF3 antisense RNA 1)
- LIMK2 (LIM domain kinase 2)
- NFIB (nuclear factor I B)
- NPAS2 (neuronal PAS domain protein 2)
- NPY (neuropeptide Y)
- PMEPA1 (prostate transmembrane protein, androgen induced 1)
- PPP2R5D (protein phosphatase 2 regulatory subunit B'delta)
- RASA1 (RAS p21 protein activator 1)
- STUM (stum, mechanosensory transduction mediator homolog)
- TAF1D (TATA-box binding protein associated factor, RNA polymerase I subunit D)
- TCF12 (transcription factor 12)
- TMEM230 (transmembrane protein 230)
- TMEM97 (transmembrane protein 97)

Down-regulated or lower (116):
HRH4, PSMD2, EED, CASP3, BABAM2, DENND1A, ATP8B4, NRG1, KLHL21, EML3, MOG, SFN, HMG20B, SCP2, TMCO1, MACF1, GUCA2B, ISOC1, PLSCR3, CCND3, ARSD, CLDN9, CHRNA5, GRIN1, PSMG1,
LHX1, EPHB1, WASHC5, SLC25A14, ESR2, ABHD2, CALM1, HAND2, PSME2, LYRM1, DFFA, COPZ2, DEGS1, YJU2, GPHN, FKBP4, CENPC, ARL3, FIS1, ASB1, ZNF451, FTCD, TASOR2, HAUS7, CYP27B1,
DOC2B, EDNRB, ARHGAP25, GPR65, PLEKHM1, ATRN, CTSD, RFX5, OXCT1, ANKRD10, BAX, ICAM1, CHIC2, NPEPL1, MNAT1, CCNC, ARID5B, EGFR, ANXA11, FGFR1, GATA3, HARS1, CD180, PLCB3, JMJD6,
KLF9, BRD3OS, BBIP1, DUSP7, HLA-DRB6, PAK6, ARMC8, ABCA1, TIMM17B, CSPP1, AGK, AKAP10, HPRT1, COL9A2, GOSR2, CD84, PPIG, ASMT, COPB2, ADH7, ABRAXAS2, APRT, CYBB, NNT, SMNDC1,
ZC2HC1C, ACBD3, ATG9A, KIT, ABCF1, HOXD10, GPR161, ZNF586, ATP2C1, JADE2, DDR1, CYLD, AIPL1, P2RY13, CHML, BAD

Gene set: CPC004 VCAP 6H-epirubicin hydrochloride-10.0
